CPC006 PL21 6H-BRD-K15563106-177.6
Homo sapiens, Enrichr library LINCS L1000 Chem Pert

Set type: genes differentially expressed after treatment with a drug or compound
Resource: https://clue.io/

Up-regulated or higher (114):
AAK1, ABI2, ABR, AFP, ALDOA, ANKRA2, ANXA2P1, ANXA2P2, AP2S1, APEH, APMAP, AQP1, ARFGAP1, ARHGDIA, ARID4A, ATP2B2, ATP6V1E1, ATXN2L, AVL9, BAHCC1, C10orf95, C11orf71, C1orf116, C1QA, C1QB,
C2CD2L, CACNG4, CACNG5, CALHM2, CAST, CCL25, CCND2, CD244, CDC14B, CFH, CHEK1, CMAS, COPZ1, COPZ2, CYP51A1, DICER1, DNAI2, DNTTIP2, DPM2, DYRK2, DYSF, EI24, EIF1AX, EIF4B, ELF5,
ELL, ENPP1, EPHX2, ERBB3, ESR1, FAM149B1, FOXC2, GGCX, GNAI3, GRWD1, GSTM1, H2BC4, HLA-DRA, HLF, HLTF, HNRNPL, HOXB9, HSPG2, HUS1, ICAM2, IER3, IFNA2, IGHM, INKA2, INTS9,
KHSRP, KIRREL1, KLHDC8A, KLHL35, LAMB4, LSM14A, MARS1, MVP, NALF2, NOP14-AS1, NPAS1, NR0B1, NR0B2, ODR4, OGT, PGM5, PGRMC1, PLEKHH3, RAD50, RASL12, SLC26A1, SMYD3, SNRPD1, STUM, STX1A,
SYNRG, SZRD1, TACC2, TAF1A, TAF4, THEMIS2, TMEM230, TRPM3, UBTD1, WASHC3, WT1, ZKSCAN5, ZNF586, ZNF83

Down-regulated or lower (64):
- ACAA1 (acetyl-CoA acyltransferase 1)
- ADGRE5 (adhesion G protein-coupled receptor E5)
- ADK (adenosine kinase)
- AFF3 (ALF transcription elongation factor 3)
- ALDH1L1 (aldehyde dehydrogenase 1 family member L1)
- ALOX5AP (arachidonate 5-lipoxygenase activating protein)
- ANG (angiogenin)
- ANK2 (ankyrin 2)
- APBB2 (amyloid beta precursor protein binding family B member 2)
- ATP5MJ (ATP synthase membrane subunit j)
- BEX4 (brain expressed X-linked 4)
- CACNB1 (calcium voltage-gated channel auxiliary subunit beta 1)
- CCL11 (C-C motif chemokine ligand 11)
- CDH8 (cadherin 8)
- CHEK2 (checkpoint kinase 2)
- CNOT6 (CCR4-NOT transcription complex subunit 6)
- COG7 (component of oligomeric golgi complex 7)
- COL1A2 (collagen type I alpha 2 chain)
- CRIPT (CXXC repeat containing interactor of PDZ3 domain)
- CROCC (ciliary rootlet coiled-coil, rootletin)
- CRYZL1 (crystallin zeta like 1)
- CTTN (cortactin)
- DAP (death associated protein)
- DCT (dopachrome tautomerase)
- DENND3 (DENN domain containing 3)
- EAF2 (ELL associated factor 2)
- EED (embryonic ectoderm development)
- EGFR (epidermal growth factor receptor)
- FSHB (follicle stimulating hormone subunit beta)
- GALNT10 (polypeptide N-acetylgalactosaminyltransferase 10)
- GCAT (glycine C-acetyltransferase)
- GNAT1 (G protein subunit alpha transducin 1)
- GPATCH3 (G-patch domain containing 3)
- GZMB (granzyme B)
- HCN2 (hyperpolarization activated cyclic nucleotide gated potassium and sodium channel 2)
- HFE (homeostatic iron regulator)
- HLA-DPA1 (major histocompatibility complex, class II, DP alpha 1)
- HMG20B (high mobility group 20B)
- HROB (homologous recombination factor with OB-fold)
- ING1 (inhibitor of growth family member 1)
- IPO13 (importin 13)
- LHX1 (LIM homeobox 1)
- MTERF3 (mitochondrial transcription termination factor 3)
- NRAS (NRAS proto-oncogene, GTPase)
- NRF1 (nuclear respiratory factor 1)
- NRTN (neurturin)
- NTRK2 (neurotrophic receptor tyrosine kinase 2)
- OXCT1 (3-oxoacid CoA-transferase 1)
- PFKL (phosphofructokinase, liver type)
- PPIC (peptidylprolyl isomerase C)
- PRR16 (proline rich 16)
- PTK2 (protein tyrosine kinase 2)
- RPN1 (ribophorin I)
- SCP2 (sterol carrier protein 2)
- SMARCC1 (SWI/SNF related BAF chromatin remodeling complex subunit C1)
- TFDP1 (transcription factor Dp-1)
- UBE3C (ubiquitin protein ligase E3C)
- ZNF783 (zinc finger protein 783)
- ZNF79 (zinc finger protein 79)
- ZNF839 (zinc finger protein 839)
- ZNHIT2 (zinc finger HIT-type containing 2)
- ZNHIT6 (zinc finger HIT-type containing 6)
- ZPBP (zona pellucida binding protein)
- ZSCAN12 (zinc finger and SCAN domain containing 12)
